Gene list: TP53RK
Species: Homo sapiens
Database: Harmonizome dataset CM4AI KOLF21J CRISPRi Gene Perturbation Atlas
Description: TP53 regulating kinase.  (NCBI Entrez Gene Database, 112858)
Set type: gene perturbation
Association: gene-gene perturbation associations by differential expression of gene A following perturbation of gene B
Measurement: gene expression by RNA-seq

Increased expression (375):
PDGFRL, NPR1, CCM2L, SYTL1, DNAH2, SEC14L6, TAS2R20, BSPRY, MYBPC2, ASGR1, EPOR, TMEM177, HNMT, NYAP1, PTGIS, REC114, RTN4RL2, CACNA1G, DCAF12L1, MRPL40, ZFP3, DEPDC7, MYO3B, ALKBH6, PNPLA5,
PLEKHG1, ASNSD1, M1AP, DDR2, CCDC33, CLTRN, ALDH16A1, DISP3, STYXL2, PLK3, NEMP2, PSMB8, ZNF605, TSHZ2, HMGN2, PCGF6, SNRPD2, CETN2, TMEM59L, TAS2R4, MYCT1, ASPA, ZNF584, CISD2, TMEM144,
COL4A5, ASPH, EIF5B, ACTRT3, SPSB3, TMEM229A, CATSPER4, LDHAL6A, KCNG2, UTP23, PRRG2, POLR2J3, SERTAD1, ATF5, ZBTB12, C5orf63, RAPSN, RPS19, CCDC13, RPS12, FBXO2, PIGA, RYR3, DNALI1, DGAT2L6,
ELMO3, ZNF468, MITF, USF1, C6orf52, ZBTB42, NRAS, MED7, SLC25A45, RADX, ACCS, NINJ2, HPGD, TINAGL1, PNMA6A, CD160, ABCC2, ABCC4, DRAM2, HTT, LILRA6, TNFRSF13C, CHADL, FGF22, ZNF714,
ARFGAP2, LOC102723564, KALRN, PRMT1, POPDC1, FDPS, DCDC1, KLB, TPRA1, C3AR1, LINGO3, TMOD1, ZNF70, FAAH, SLC7A14, BORCS6, PANK4, CDV3, GK5, ANO1, CEACAM8, GTF2IRD2, GSG1L, FMO4, SH2D2A,
STX19, ALX3, IRAG2, CARS1, ELAPOR1, FLACC1, PCARE, STPG4, CCDC192, CFAP73, H4C6, H3C4, H2BC4, CNMD, DNAI7, MIGA1, ESS2, ACP3, DNAAF4, SEPTIN5, LARGE2, SELENOW, MINDY4, RXYLT1, CIMIP4,
S1PR1, PRR12, PRR14, PRR18, TCF24, GRHPR, TATDN2, CACNG4, SLC10A1, C1QTNF3, C1QTNF9, RANBP1, RPL14, RPL10, MORF4L2, AKR1E2, IAPP, MYH11, SMIM10L2A, GREB1, SH2B3, RGS20, VCX3A, VSIG1, CD72,
SELL, BST1, SPATA20, RPS8, RPL21, RPL22, PKHD1, BAALC, PRDM7, ZNF121, MOCOS, RAI14, BEST2, MYO18B, SOAT1, FBXO24, SYT14, TRIM32, ZSCAN20, FIBIN, PDE2A, ASTN1, CCDC74B, PRSS3, ADGRA1,
SV2B, CERS3, PIK3IP1, GET4, TIGD6, LRRIQ3, KCTD21, SNX31, IRGM, CD53, SCN11A, SLC47A1, ERICH6B, KLF4, TUBA8, SLC13A4, BCL6B, PHOSPHO2, GABRE, SERPIND1, TMEM150B, ZKSCAN4, CELA2B, CD177, DNAJC27,
HS3ST2, JMJD6, KEL, GOLPH3L, DNAJB13, DACT2, TFAP2C, RPA3, PCDHGB7, NPIPB15, COL28A1, PEAK1, ART3, PLA2G2A, CYFIP2, ACTN1, MPC1, MMAA, KLHL11, LSM8, BCL2L10, FAM151B, SHANK3, ALOX12B, SPG21,
LRRC27, DDIT3, BTG4, PSMB6, SLC17A7, PPP3CC, UNC50, SLC22A31, PEX11G, DLX6, DOCK2, COL17A1, NRIP2, MUC12, P2RY11, CLDND1, PCDHGA1, RPS26, ANKS4B, NFKB2, SFRP4, KLHDC8A, KIFC2, GLB1L2, DCTN6,
ITGB4, ALDH5A1, EED, INF2, RPS23, SLC24A5, ZNF610, ATP2A3, ATP2A2, ASNS, DNAAF3, ARHGEF28, ANKRD42, NR4A3, RAMP1, ALDH8A1, SAXO2, RNASEL, BTBD16, HSPE1, RUMY2, ELL3, DYRK4, IDNK, TMC1,
GID4, BMP6, GLRA3, MYRFL, RLN1, MROH6, C9orf153, CRIP2, FAM89B, MX1, PRSS35, DTNA, DPPA5, TFR2, S100A3, C1D, SLC44A4, LBX2, ADH4, DEF6, TET2, CYP4Z1, OTOGL, PORCN, FOXO4,
CYP7B1, CLCNKA, PRIMA1, PPEF2, SYTL3, SYTL5, BRI3, FUT4, HTR4, NPAS4, SLC5A5, DEFB134, MT1F, USP39, RGPD5, ZNF641, LAG3, TNMD, ABCA12, PARPBP, NELFE, LKAAEAR1, DPY30, PDE8A, DNAH7,
VPS37D, PHYHD1, CASR, AMDHD1, GREM2, HES6, ESR2, LLPH, PRKN, ZNF830, LPCAT1, SEPSECS, RBM5, TNFRSF11B, SLC25A18, CACNG5, RPS18, USH2A, MARVELD1, SLC3A2, SLC30A5, PRDX3, CDC34, PREP, EI24

Decreased expression (173):
TTC3 STC2 TM2D2 EPHA6 SNCAIP GCDH SAMTOR CLUH FANCF RUNX1 GABRA3 TRIP13 OLFML3 ZNF709 SMIM12 OSGEPL1 METAP1D ZBTB7A EPHB1 CCP110 ZFP62 BANP H2AC20 TRUB1 C1orf52
RAB42 PI4K2B CCDC127 TAOK2 RCBTB2 SLC9B2 SLC52A2 CCL26 PROCA1 POU6F1 PFKL REL SAMD1 PPP3R1 MED19 EFS NECTIN2 IER5 CD4 HECA TRPS1 ATG16L2 DDX20 GPAA1 CSNK2A1
CSNK1D UBP1 ARHGEF7 EPB41 MADD HAS3 G6PD C4orf46 ZNF614 MGAT3 RTKN2 GTF2E2 FAM168B MPDZ ZBTB25 SYT11 CYB5D2 PAF1 TNIK MIPEP BTBD6 YJU2 BMERB1 MARCHF3 INKA2
ST3GAL4 ESRP2 NDRG4 PIGX SLC22A15 ZRANB1 CLDN7 RAB11FIP1 TBL1X MGAT4C AMPH MEX3D CENPB BRSK2 LZTS2 RASAL2 H4C5 UPF1 KIFC3 HDAC1 IDI1 MARK4 HIRA ELAC2 SHANK2
BAIAP2 YAF2 ZNFX1 CLPP GABRP CLK4 KIFC1 ULK1 RAD51B GALNS CR1L RAB29 TMEM138 ACADSB FRAT2 AHCTF1 SPINK8 ZNF621 KLF3 RABIF CFDP1 PXMP2 NDC1 RHEBL1 LANCL2
ABAT TMEM80 POLB RAB6B TDRP ITGA3 TOPORS DHRS3 ZNF568 DGKE ANKRD49 ITPRIPL1 PPRC1 GPR176 DDX59 ANKRD35 PAPPA CCDC28B EPN2 PIK3R3 SEC31A CDC25C ZNF821 LRIG2 DDIT4
RALA NTNG1 FBXL19 TMEM87A KLHDC2 MB21D2 PHTF1 TSPAN9 RAD54L2 POP5 EPHX3 MICALL1 DOP1B NSUN4 RAB11FIP4 ELOF1 RAB40C NUBPL PSMD8 FZD6 FCF1 DNAJC1 ADAMTS20
